Organism: Homo sapiens
Source: Enrichr library LINCS L1000 Chem Pert Consensus Sigs
Set type: genes differentially expressed after treatment with a drug or compound
Resource: https://maayanlab.cloud/sigcom-lincs/#/Download

Up-regulated or higher (249):
ADD3 ADIRF AKAP12 AKR7A2 AKR7A3 AKT3 ALCAM ALDH1A1 ALDH2 ALDH3A1 ANKRD28 ANXA1 ANXA11 APOC1 AQP9 ARHGEF6 ARID5B ATF3 ATXN7L3B BAG2 BASP1 BBOF1 BCL3 BEX1 BHLHE41
BIK BLNK BMP4 CALB1 CASP10 CBR3 CCL2 CCNB1 CDC20 CDKN1B CEP70 CETN2 CFD CHCHD7 CHPT1 CIAO3 CKB CLEC11A CLU CNN1 COBL COCH CORO2B COX5B COX7B
CRELD2 CSGALNACT1 CSRP2 CTSE CTSG CXCL1 CXCL2 CXCL3 CXCL5 CXCL8 CYCS CYP1B1 DAXX DCXR DDX3Y DEFB1 DHRS3 DKK1 DNAJC6 DPYD DRC9 DUOX2 EFHD1 EIF1AY ELF3
ELK3 ELMO1 EYA1 EYA2 FAIM FAM107A FAM111A FAM3C FAR2 FOXJ1 FUCA1 GALC GALNT7 GATA2 GATA6 GEM GFPT2 GLIPR1 GLUL GMPS GNG11 GPRC5A GPRC5B GSR HHEX
HIVEP2 HOXB7 HSD17B4 ID1 ID3 IDE IDH2 IER3 IFIT2 IFT122 IFT27 IGFBP5 IGFBP6 IL13RA2 IL15 IL1R1 IL6ST IRS2 ITM2C JAG1 JMJD6 KANK2 KDM3B KDM5D KLF2
KLF9 KLK10 KLK11 KRT18 LBH LCN2 LY75 MAD1L1 MAN1C1 MARCKS MDK METRN MLF1 MME MOK MRPS16 MSLN MSMB MT1X MUC16 MUC4 MXRA7 MYB MYH11 MYRF
NCAM1 NFATC4 NGRN NKX3-1 NPRL2 NPY NR3C1 NR4A3 NT5E OLFM4 PAMR1 PCP4 PDCD4 PDP1 PENK PER2 PHYH PIR PLAAT4 PLAUR POU2AF1 PPP3CA PRKCA PRPSAP1 PSCA
PSMB8 PSMB9 PTGDS PTGES PTX3 RAB13 RAC2 RAMP1 RARRES1 RBL2 REG1A REG3A RELB RGS4 RHOB RNASE3 RNASET2 RNF167 RPS4Y1 RRAS RTN3 S100A7 S100P SAP30 SCD
SCNN1A SESN1 SIK1 SLC12A2 SLC25A14 SLC2A5 SMAD2 SMAGP SNAP25 SORL1 SOX9 SPINK1 SPINK4 SPRR3 SPRY2 SPTBN1 SRGN STC1 SULF1 SUN1 SYNM TARP TBX3 TCIM TCN1
TDO2 TGIF1 TGM2 TIPARP TM4SF4 TMEM100 TNFAIP2 TNFAIP3 TOB1 TPSAB1 TPSB2 TPST2 TRAPPC3 TSPAN14 TUBB2A VPS13B XK YTHDF1 ZBTB18 ZC3H12A ZFP36L2 ZMIZ1 ZNF185 ZNF423

Down-regulated or lower (245):
ABAT, ABHD6, ACTA1, ADAM23, ADGRF5, ADM, ADO, AMDHD2, ANK2, APOBEC3A, AQP3, ARPP19, ASS1, BCAM, BCAP31, BEX3, BHMT2, CA2, CACNA2D2, CALML3, CAPN6, CARMIL1, CCDC86, CCKBR, CCL19,
CCR5, CCT5, CD1E, CD36, CD40, CDC42EP3, CDK18, CHAC1, CHST2, CITED2, CKM, CLEC4A, CLEC7A, COBLL1, COL4A2, COL4A3, COPS2, COXFA4L2, CPVL, CST3, CTSZ, CXCL14, CXCL9, CYP26B1, DCLK1,
DDX21, DEGS1, DENND1B, DMD, DNAJA3, DNAJB14, DOCK9, DPP4, DSC2, EEF1A2, EIF1AX, EIF3J, ELOVL4, ENO1, EPCAM, EXPH5, EXT1, FABP4, FBP1, FCER1A, FGG, FGL2, FMO1, FRY, FRZB,
FST, FUT1, G0S2, GAL, GAPDH, GFRA1, GLRB, GOLT1B, GPC3, GPX3, GSTT1, GTPBP8, HBD, HLA-DPA1, HLA-DQB1, HLA-DQB2, HSD17B2, IFRD2, IGSF3, IL17B, IL1RAP, IL27RA, IL6R, IRAK1, ITM2A,
ITPRID2, IVD, KANK1, KCNE4, KCNK5, KCNS3, KLHL41, KPNB1, KRT14, KRT15, KRT16, LAMB3, LAMP5, LDHA, LDOC1, LEF1, LGALS2, LITAF, LPCAT1, LPL, LRP2, LRRC1, LUM, LY6E, LYN,
MAF, MAN2A1, MAPKAPK2, MATN2, MBNL2, MBP, MEST, MGLL, MGRN1, MLLT3, MMP13, MMP9, MPPED2, MREG, MYBPC2, MYH3, MYL1, MYL2, MYO1D, MYO5A, NAV2, NDRG1, NELL2, NFATC3, NIP7,
NOX4, NUSAP1, NVL, OBSL1, OGN, ORC1, ORM1, P2RY14, P3H2, PAPSS2, PCLAF, PDZK1, PGAM1, PHACTR2, PIGB, PKP2, PLEKHM1, PMM2, POLR2E, POLR3K, PON3, POSTN, PPBP, PPL, PPM1B,
PRSS8, PTPRC, PTTG1IP, QPRT, RAB38, RBM34, RBP1, RBP4, RCHY1, REEP1, RET, RFTN1, RGS13, RHOD, RSL1D1, RTN2, SCGB1D2, SCGB2A2, SDC2, SEMA3E, SEMA6A, SERPINA1, SERPINB5, SERPINF1, SFTPB,
SFTPD, SGCB, SHOX2, SLC39A14, SLC47A1, SLC7A5, SLCO3A1, SMC1A, SNX10, SPP1, SREK1IP1, SRM, SRP72, ST6GALNAC2, STIMATE, STUB1, TES, TFRC, TGFB1, TIGAR, TIMM9, TIMP3, TMEM214, TMEM45A, TNFRSF21,
TNNC1, TNNI1, TNNI2, TPH1, TPI1, TRIM36, TSR1, TTF2, TTN, TYMS, UGDH, USP13, USP7, USP8, VASH1, VCPKMT, YME1L1, ZNF468, ZNF551, ZNF83

Gene set: ASA-404
